Organism: Homo sapiens
Source: Enrichr library Sciplex Drug Perturbation Signatures 2025
Set type: genes differentially expressed after treatment with a drug or compound
Resource: https://jaspar.elixir.no/

Up-regulated or higher (500):
USP8, NUP210, G3BP2, CCDC12, LYPLA1, THOC1, ZNF43, FNDC3B, BNIP3L, PIEZO1, SLC3A2, FBXW11, SKA2, SERPINB9, KMT2C, MRRF, KAT6B, ATP1B3, ARHGAP12, METAP1, LUC7L, AFG2A, ARFIP1, NMU, CTCFL,
CAMTA1, MELK, EGF, WDR33, RAPGEF2, BZW2, MAN1A1, ZNF638, ADAMTS14, MAU2, ACTR3B, PLCD1, ARHGAP35, UBE2G2, ESYT2, ARHGEF2, PITX1, FRYL, RAB6A, RMDN3, CEP76, DIS3L, RILPL1, RFX2, LASP1,
LRP1B, HSDL2, EIF3E, ERBIN, CHAF1A, ZMIZ1, N4BP2L2, CNKSR3, TBL1XR1, SDHB, ARIH2, ZEB2, GAB2, LRBA, LINS1, CPED1, WDR62, TBPL1, TMEM245, SPIRE1, STIM1, INTS6L, SMYD3, FBXO11, ATE1,
WAC, ANO10, SFMBT2, USP33, WWP1, UIMC1, INTS7, DMD, SUMO2, PGPEP1, PSMD2, PPM1F, KLHL22, PRAME, CELF1, EDARADD, RPN1, UBE2L3, PNPLA8, SH3BP5, MAGED1, ATP6V1D, SMG6, NGLY1, SPTBN1,
TMEM164, IMMP2L, BICRAL, AFF4, CRPPA, RAB3GAP1, XRCC6, YAF2, MFSD11, THUMPD2, HERC4, CBR4, WDR44, PCBP2, CHST11, GALNT15, ALDH1A2, CACUL1, TANGO2, KRT19, PMEPA1, CDC42BPA, UBE2O, COG5, LRPPRC,
NFIA, TXNDC16, CCNY, MAML2, SLC6A4, INTS12, MEGF9, CAPZA1, MYO9A, CDC42SE2, DNMT1, ANKRD27, ATXN2, RNGTT, CEP170, SORT1, COPA, INTS9, SYCP2L, AP1B1, IL12RB2, ITCH, VTI1A, ETFA, FAM13B,
PCMT1, IST1, RNF168, FOXK1, KCNQ5, UBR3, SYMPK, TBC1D22B, AURKB, EEA1, FLOT1, UBAP2, PTPN12, POLG2, ATAD2, MOB1B, FANCA, ACTG1, DCAF6, SLC38A1, ANK1, ZNF652, DPP8, FGD6, ATP11B,
RAP1B, RLF, MAX, TNIP1, MYLIP, IPO7, CPPED1, UBE2D2, CLASP2, CYRIB, EXOC6, MRTFB, TSC22D2, SNAP23, FARSB, UTRN, SGMS1, HNRNPA3, RPL13A, ZFAND6, VRK3, ARRB1, TLK1, ADGRL1, TACC1,
PHF19, BRWD3, ATP5MC3, GAPDH, MED27, ZNF292, MAP3K7, ARID4B, UBN2, MRTFA, FAM13A, HDAC4, RCC1, ASPM, LATS1, SEMA3A, NPLOC4, FBXO22, UNK, WASHC4, SOD2, AIG1, VKORC1L1, ABCA3, PTP4A2,
STXBP4, MRPL48, ZNF609, KIF2C, ERC2, HSPG2, XPO5, MAP2K5, FNBP1, ZRANB2, DRC8, MAP3K2, ADD3, MTRFR, TNFRSF10A, APPBP2, ATP11C, ESRRB, RNFT2, SLC27A2, AAK1, GABBR1, SERTAD2, PTBP3, WASL,
XPO1, HS2ST1, TENM1, TAB2, TFDP2, GAPVD1, VPS37A, SLC25A17, ANXA7, NOL8, CLEC16A, RHAG, RARS2, WWP2, ZNF445, ACACA, KDM2B, EVI5, ANO6, RASA2, SLC39A11, INIP, MICU1, CHCHD3, RBM26,
SEC24A, IPPK, RPS9, SSBP2, TRIM37, CHD9, MAPRE2, SESN1, GDNF, XIAP, PCED1B, TONSL, PCNA, EPB41, GLG1, RIOK3, DDX56, CLCC1, SPATS2, NFATC2IP, DOCK9, MMS19, SNX29, KLHDC10, PRDX5,
LRP5, KMT5B, PUM3, SORCS1, PPP3CB, ASH1L, RNF11, PRKCA, USP32, ATG4B, EMSY, WDFY3, ANKRD17, RPL30, GTF2IRD1, GRAMD1A, CWF19L2, TMEM267, YARS1, NR2C1, NUMB, AGAP1, BCR, PHF21A, CNOT6,
MTCH2, RPAP2, XPR1, UBE2E1, ST3GAL2, MTHFD1L, APOLD1, VHL, BCL2L13, MEAF6, TAF15, RBM33, TUBA1B, GNPDA1, MCM8, TMEM230, PTCD3, CYB5R4, QNG1, UBE2B, TRA2A, EPC2, GSK3B, RPS6KA5, BCAS2,
RERE, SNX3, ATM, DOK7, REEP3, RAB5A, TRPM7, VPS26C, EIF3J, MLLT6, WT1, KSR1, SLC25A13, EXO1, GTF2I, GNGT1, PRKAR2A, ATP6V0D1, PPM1E, EHBP1, ARHGAP24, SPAST, USP24, KANSL2, ELAVL1,
TNIK, MAN1A2, CRADD, BRIP1, CAPZB, SOCS4, RBBP4, SAMD8, PRKRIP1, ARHGEF3, BIRC6, PRKCI, NUP88, RABGAP1L, RPS7, PSMD5, MORF4L1, EPS15, ZNF195, IGSF1, RAD54L, PTPN4, TCEA1, HBS1L, MAP3K1,
RSU1, LEPROT, RPS6KC1, AFG1L, NR6A1, PDSS2, AP3M1, P4HA1, ZNF500, TIAM2, RAI14, FOXO3, FBXO8, NSRP1, PTGES2, KPNA6, R3HDM1, MEIOB, PHIP, STAU2, NF1, TRRAP, ZNF273, HADHB, HYCC2,
NCALD, KDM6A, OSBPL3, GRB2, ACOX1, PHB2, PCDH9, SS18L1, TTC17, IGF2BP3, OXNAD1, RAB11FIP1, MAP4K3, GABRG3, XRCC5, EDF1, KEL, MARCHF1, HOOK3, CCDC88A, ASXL1, NECTIN2, ANAPC16, SNX9, XRRA1,
MAPK6, MACROD1, CUX1, SLC25A23, SYNRG, CLPTM1, MIGA2, ABL2, HECTD4, PKM, CCT3, ZFAND3, RAB31, CDC27, IFNAR1, GBE1, ROBO2, DLGAP3, CFAP161, TMEM41B, WDR59, HSPA4, BAZ1A, METTL15, PPP1R12B,
IBTK, MAD1L1, PBRM1, JARID2, NCOR1, ELAPOR2, HM13, PCSK6, LMBRD1, RBM25, ACO2, SELENOI, YWHAE, CASP6, BAZ2B, ITSN1, CCNF, NFATC2, TTBK2, CREB1, ZNF644, ADAMTS3, KATNBL1, RUSC2, CDKAL1

Down-regulated or lower (499):
SEC13, LRRFIP2, EIF1, FANCD2, NOP58, BBX, CALU, MRPL13, SUPT3H, OLA1, MAP4, VPS13D, ATP5F1B, SEC11A, KHSRP, PTPRJ, CAP1, TMEM116, KIAA0319L, PPFIA1, ADGRE2, DCAF7, B2M, AKAP8L, FBXW7,
LARS2, CYBA, ZC3H13, ANP32B, TPM4, NUCKS1, EGLN1, EFCAB14, CD320, LOC112694756, ARID2, NEBL, RBBP5, URB1, HSP90AB1, SEC31A, TNKS2, PRRC2A, MARCHF6, CLNS1A, DDX50, MAP3K5, COPB1, HNRNPUL1, NRDC,
BRAF, RPL22, VCL, ATP13A1, CMBL, PPP2CB, VWDE, ITPRIP, LSM14A, MIB1, CBX5, RAB14, PPM1G, PHKB, TMEM63A, STRN3, MYO16, FANCC, F2RL3, ISG20L2, CCDC57, SLC25A16, PTPRA, HBE1, MAP4K4,
ZNF367, CKAP5, KYAT3, RHOBTB3, MYO3B, DNAJC11, HBA2, TBC1D14, PHC3, ARB2A, ARHGAP21, ZKSCAN1, DCAKD, NCOA3, FHIT, KDELR1, TOX4, CENPF, NARS2, DYNC2I1, FDFT1, DIAPH1, STAT2, SRBD1, ST6GAL1,
SLTM, CDYL, BAZ1B, ABHD3, RAB10, PARP1, RHOH, NEDD4, DDHD1, MSH3, LCLAT1, CLASP1, TASOR2, BRCA1, PRKCSH, RBM15, HNRNPU, RHD, MSH6, SMAD3, GSTP1, PDIA6, UBE2R2, SAMD4A, OCIAD1,
RHBDD2, TRPC4AP, NSMCE2, KIAA1586, APLP2, RTN3, SMC1A, STXBP5, GPHN, DLG1, CNOT1, RPLP1, RC3H1, ACTN4, NASP, ATG5, TPR, WRN, EIF3A, EYA3, MYO1D, RAB27A, CD46, ENPP3, PLCL1,
FN1, RPL19, CDC37, POTEF, ACSL4, ACSL3, AP2B1, TCAIM, NAP1L1, MMAB, COX8A, FNDC3A, HFM1, FAR1, AKAP9, FLVCR1, BFAR, SMC4, MEPCE, GATAD1, RABEPK, ARHGAP18, AKAP11, DGKH, INSIG1,
CCNI, DNAJC1, PRPF40A, WWC2, PHF14, NF2, SLC25A26, PUS7, HMGCR, OTUD5, TXN2, ZNF407, COA7, HSPA5, LMBR1, AVL9, MED15, CCT6A, SYK, NIBAN1, UPF2, GART, SERINC1, SAMD4B, SSBP3,
MINDY2, C2CD2, CEP350, ADGRV1, SACK1A, SPIDR, INO80, CRKL, PTEN, DFFA, TK1, UBR4, RAB7A, RNF121, DNAJC5, POU2F1, SRRM1, PABPC1, EMC3, SCD, PPIB, ICE2, PTMA, AGPAT5, IGF2BP2,
ILF3, NR3C1, ESYT1, ENOX2, DMTF1, NSD2, ZNF280B, CMC1, SREBF2, CLTA, SLC7A11, TGOLN2, SIK3, CMPK1, FDPS, ANKRD11, CTBP2, ENO1, BLM, SARS2, MUSK, TIMP1, TNRC6B, ZNF562, NUDT3,
TFCP2, TOMM70, SZRD1, RBL2, EXT2, ECPAS, SRGN, RYK, GAN, MBTD1, RBL1, CSTPP1, GSPT1, CAPN2, EIF2AK2, SPRED2, ST3GAL3, TYW1B, SMPD4, NUDC, SMARCC2, TRIT1, NEMP1, HSP90B1, SIPA1L3,
EIF4G3, BLTP1, SETD2, COP1, COASY, MBOAT7, ERP44, CHD4, MED12, ABCC4, RUSF1, CNOT4, HSPD1, ZNF148, EIF3I, ACAP2, POLR1B, TPI1, SLC2A1, HADHA, SAMSN1, IER2, CTR9, EIF3H, FTL,
ACTR3, ZFPM2, HNRNPH1, RPL6, UBR1, UBE3A, BTF3L4, EPRS1, UBAC2, EIF2B3, PPARGC1B, NRF1, BLTP2, SLC30A9, ARHGAP6, ANTXR2, AP3B1, MBTPS1, PDIA3, PDCD6IP, TTC7B, TAF12, MYCBP2, ANKS1A, RSRC1,
EPHB6, EXT1, CWC27, LPIN1, CREB3L2, SUSD6, ABHD2, CDCP1, USP7, ABL1, YDJC, PLCB1, MAGOHB, SLC6A8, RBBP7, GCLM, DSTYK, PRKAR2B, NAA35, USO1, RNF103-CHMP3, BCOR, IGF2BP1, TAF1, PPP1R9B,
NUP214, GALNT11, DENND1B, KIF1B, CDK12, ZSWIM6, BCL2L1, EIF1AX, CHLSN, KHDRBS1, NBAS, GTF3C2, TMEM127, SF3A3, NT5DC1, RCOR3, SRSF4, RPS16, SLC25A37, TLN1, TCP1, SQLE, CLSPN, SERGEF, RPL7L1,
UBE2Z, SMIM14, DOCK11, HNRNPF, MLLT10, SYNCRIP, TULP4, LMAN1, IPO9, MBD5, RBMX, PCSK7, MACF1, ATP6V0A1, KRIT1, CDK13, RNF138, AHCYL2, DAND5, PA2G4, UBN1, HOMER1, VAPA, CHSY1, NUP93,
EXOC4, RPS5, CSDE1, SMAD5, KCTD3, WASF2, IQGAP2, CDK17, RPRD2, CRELD1, TLK2, SEPTIN9, ATF5, WDR45, LARP4, FGF13, NUP58, PRKDC, ZBTB38, MRPS18B, KDM5B, ATAD5, CLTC, FAM171A1, WDR70,
TRAPPC9, NQO2, NUP153, TOP2A, MARK3, PSME4, MTHFR, RFWD3, AMBRA1, CENPP, SLC39A9, OPHN1, KAT6A, DHX29, USP14, PCM1, SEPTIN7, TAF1D, MAPK8IP3, HMGCS1, TANK, ORAI2, PKIB, AGPS, NFATC3,
PHYKPL, SZT2, NUP160, GMPR, ARFGEF1, SPG11, UBA2, ITSN2, SMARCA4, EIF3M, MVD, SRRM2, FAM120B, SPTY2D1, ZNF431, IQGAP1, MROH1, SSR1, TOMM20, LDLR, SLC7A5, ZNF586, NEK1, DDIT4, KDM5A,
LBR, ILRUN, CALM1, ANAPC5, RSBN1L, ATF7IP2, RPL4, NAMPT, CERT1, UQCRC2, ADNP, TFPI, H2BC8, RPL15, TRIM14, ZNF146, DNAJC7, DAPK1, ZBTB44, POM121C, MBNL1, XXYLT1, FAM222B, FBXO28

Set: K562 SRT2104 100NM 24H
